CPC006 HCT116 6H-chaetocin-0.08
Homo sapiens, Enrichr library LINCS L1000 Chem Pert

Set type: genes differentially expressed after treatment with a drug or compound
Resource: https://clue.io/

Up-regulated or higher (114):
- HSPH1 (heat shock protein family H (Hsp110) member 1)
- CASKIN2 (CASK interacting protein 2)
- KCNJ1 (potassium inwardly rectifying channel subfamily J member 1)
- ZXDC (ZXD family zinc finger C)
- OAS1 (2'-5'-oligoadenylate synthetase 1)
- PMP22 (peripheral myelin protein 22)
- BFSP2 (beaded filament structural protein 2)
- CD40 (CD40 molecule)
- RPAP1 (RNA polymerase II associated protein 1)
- CDC14B (cell division cycle 14B)
- ZNF586 (zinc finger protein 586)
- LDB1 (LIM domain binding 1)
- CGGBP1 (CGG triplet repeat binding protein 1)
- AASS (aminoadipate-semialdehyde synthase)
- MFNG (MFNG O-fucosylpeptide 3-beta-N-acetylglucosaminyltransferase)
- NR2F6 (nuclear receptor subfamily 2 group F member 6)
- ESR1 (estrogen receptor 1)
- DOCK6 (dedicator of cytokinesis 6)
- TBC1D1 (TBC1 domain family member 1)
- NOC2L (NOC2 like nucleolar associated transcriptional repressor)
- AMZ2 (archaelysin family metallopeptidase 2)
- AURKA (aurora kinase A)
- APMAP (adipocyte plasma membrane associated protein)
- TMEM230 (transmembrane protein 230)
- DCAF11 (DDB1 and CUL4 associated factor 11)
- ST8SIA3 (ST8 alpha-N-acetyl-neuraminide alpha-2,8-sialyltransferase 3)
- DDAH1 (dimethylarginine dimethylaminohydrolase 1)
- CD81 (CD81 molecule)
- CTDP1 (CTD phosphatase 1)
- ALDOB (aldolase, fructose-bisphosphate B)
- ITGB3 (integrin subunit beta 3)
- ZXDB (zinc finger X-linked duplicated B)
- NREP (neuronal regeneration related protein)
- RARB (retinoic acid receptor beta)
- LPCAT4 (lysophosphatidylcholine acyltransferase 4)
- ANKRD27 (ankyrin repeat domain 27)
- APOB (apolipoprotein B)
- POLD4 (DNA polymerase delta 4, accessory subunit)
- GADD45A (growth arrest and DNA damage inducible alpha)
- LAP3 (leucine aminopeptidase 3)
- CD4 (CD4 molecule)
- NRSN2 (neurensin 2)
- PTK2B (protein tyrosine kinase 2 beta)
- SMC3 (structural maintenance of chromosomes 3)
- PTMA (prothymosin alpha)
- RETREG2 (reticulophagy regulator family member 2)
- HBB (hemoglobin subunit beta)
- CYLD (CYLD lysine 63 deubiquitinase)
- ATAD2 (ATPase family AAA domain containing 2)
- RITA1 (RBPJ interacting and tubulin associated 1)
- CRB1 (crumbs cell polarity complex component 1)
- STIMATE (STIM activating enhancer)
- HLA-DRA (major histocompatibility complex, class II, DR alpha)
- DICER1 (dicer 1, ribonuclease III)
- PTPN22 (protein tyrosine phosphatase non-receptor type 22)
- CLCN7 (Cl-/H+ antiporter 7)
- FAM234B (family with sequence similarity 234 member B)
- ZNF407 (zinc finger protein 407)
- EP300 (EP300 lysine acetyltransferase)
- H2BC8 (H2B clustered histone 8)
- COQ8A (coenzyme Q8A)
- ADAR (adenosine deaminase RNA specific)
- PPWD1 (peptidylprolyl isomerase domain and WD repeat containing 1)
- ATXN1 (ataxin 1)
- C6orf62 (chromosome 6 open reading frame 62)
- HACL2 (2-hydroxyacyl-CoA lyase 2)
- ADRA1A (adrenoceptor alpha 1A)
- A4GALT (alpha 1,4-galactosyltransferase (P1PK blood group))
- ZWINT (ZW10 interacting kinetochore protein)
- BAX (BCL2 associated X, apoptosis regulator)
- IL16 (interleukin 16)
- ALOX5AP (arachidonate 5-lipoxygenase activating protein)
- ODR4 (odr-4 GPCR localization factor homolog)
- CD84 (CD84 molecule)
- FN1 (fibronectin 1)
- EPS8 (EGFR pathway substrate 8, signaling adaptor)
- ANKRD12 (ankyrin repeat domain 12)
- PTPRB (protein tyrosine phosphatase receptor type B)
- NRTN (neurturin)
- LOC100170939
- DDX31 (DEAD-box helicase 31)
- ABCE1 (ATP binding cassette subfamily E member 1)
- CA12 (carbonic anhydrase 12)
- ASMTL (acetylserotonin O-methyltransferase like)
- IL17RC (interleukin 17 receptor C)
- PSMG1 (proteasome assembly chaperone 1)
- ST3GAL6 (ST3 beta-galactoside alpha-2,3-sialyltransferase 6)
- LAMP2 (lysosome associated membrane protein 2)
- RFC5 (replication factor C subunit 5)
- GJB3 (gap junction protein beta 3)
- HMGA2 (high mobility group AT-hook 2)
- EDEM3 (ER degradation enhancing alpha-mannosidase like protein 3)
- IFT81 (intraflagellar transport 81)
- PNLIPRP2 (pancreatic lipase related protein 2 (gene/pseudogene))
- ATP5MG (ATP synthase membrane subunit g)
- ADAM18 (ADAM metallopeptidase domain 18)
- IGHM (immunoglobulin heavy constant mu)
- SMC1A (structural maintenance of chromosomes 1A)
- HSP90B1 (heat shock protein 90 beta family member 1)
- ABCA1 (ATP binding cassette subfamily A member 1)
- CLOCK (clock circadian regulator)
- B9D2 (B9 domain containing 2)
- GPC1 (glypican 1)
- KCND3 (potassium voltage-gated channel subfamily D member 3)
- CLN3 (CLN3 lysosomal/endosomal transmembrane protein, battenin)
- NPBWR2 (neuropeptides B and W receptor 2)
- METTL4 (methyltransferase 4, N6-adenosine)
- PMPCA (peptidase, mitochondrial processing subunit alpha)
- GATA2 (GATA binding protein 2)
- DYNC1LI1 (dynein cytoplasmic 1 light intermediate chain 1)
- CCND2 (cyclin D2)
- DTL (denticleless E3 ubiquitin protein ligase adapter)
- ERBB3 (erb-b2 receptor tyrosine kinase 3)
- ENPP1 (ectonucleotide pyrophosphatase/phosphodiesterase 1)

Down-regulated or lower (57):
- ABCD3 (ATP binding cassette subfamily D member 3)
- ABHD5 (abhydrolase domain containing 5, lysophosphatidic acid acyltransferase)
- ALDH4A1 (aldehyde dehydrogenase 4 family member A1)
- APOE (apolipoprotein E)
- ASPH (aspartate beta-hydroxylase)
- ATP9A (ATPase phospholipid transporting 9A)
- ATP9B (ATPase phospholipid transporting 9B)
- ATRX (ATRX chromatin remodeler)
- BAHCC1 (BAH domain and coiled-coil containing 1)
- BECN1 (beclin 1)
- BRD4 (bromodomain containing 4)
- C1orf54 (chromosome 1 open reading frame 54)
- CA4 (carbonic anhydrase 4)
- CDC42EP1 (CDC42 effector protein 1)
- CEP83 (centrosomal protein 83)
- CHKA (choline kinase alpha)
- CORO1A (coronin 1A)
- CRYZ (crystallin zeta)
- DLGAP1 (DLG associated protein 1)
- DPF2 (double PHD fingers 2)
- ERVMER34-1 (endogenous retrovirus group MER34 member 1, envelope)
- FERMT2 (FERM domain containing kindlin 2)
- FEZ2 (fasciculation and elongation protein zeta 2)
- H4C4 (H4 clustered histone 4)
- HDAC6 (histone deacetylase 6)
- HNRNPH2 (heterogeneous nuclear ribonucleoprotein H2)
- IL6ST (interleukin 6 cytokine family signal transducer)
- JADE2 (jade family PHD finger 2)
- NQO2 (N-ribosyldihydronicotinamide:quinone dehydrogenase 2)
- NUS1P3 (NUS1 pseudogene 3)
- PDE4DIP (phosphodiesterase 4D interacting protein)
- PLP1 (proteolipid protein 1)
- PLS3 (plastin 3)
- PLXNA1 (plexin A1)
- POLR1HASP (POLR1H antisense, pseudogene)
- PTPRF (protein tyrosine phosphatase receptor type F)
- RECK (reversion inducing cysteine rich protein with kazal motifs)
- RNF19A (ring finger protein 19A, RBR E3 ubiquitin protein ligase)
- SLC22A1 (solute carrier family 22 member 1)
- SLC3A2 (solute carrier family 3 member 2)
- SMNDC1 (survival motor neuron domain containing 1)
- SMYD3 (SET and MYND domain containing 3)
- ZNF783 (zinc finger protein 783)
- ZNF839 (zinc finger protein 839)
- ZNF84 (zinc finger protein 84)
- ZNF93 (zinc finger protein 93)
- ZNHIT1 (zinc finger HIT-type containing 1)
- ZNHIT2 (zinc finger HIT-type containing 2)
- ZNHIT6 (zinc finger HIT-type containing 6)
- ZNRF4 (zinc and ring finger 4)
- ZP2 (zona pellucida glycoprotein 2)
- ZPBP (zona pellucida binding protein)
- ZRSR2 (zinc finger CCCH-type, RNA binding motif and serine/arginine rich 2)
- ZSCAN12 (zinc finger and SCAN domain containing 12)
- ZSCAN16 (zinc finger and SCAN domain containing 16)
- ZYX (zyxin)
- ZZEF1 (zinc finger ZZ-type and EF-hand domain containing 1)
